CPC002 HA1E 6H-digoxigenin-10.0
Homo sapiens, Enrichr library LINCS L1000 Chem Pert

Set type: genes differentially expressed after treatment with a drug or compound
Resource: https://clue.io/

Up-regulated or higher (78):
ABHD4, ABI2, AGK, AKR1C3, AP2S1, APMAP, ARHGAP28, ARSD, ASPH, ATF1, ATP2B3, ATP6V1E1, B3GNT1, B4GALT4, BAHCC1, BAZ2A, BCL6, BCLAF1, CASP1, CASQ1, CDC14B, CDK17, CERS4, CLCNKB, DCAF11,
DDX31, DHRS7, DYNC1LI2, EED, EID1, ENPP1, FAM149B1, FAM234B, GATA3, HDAC6, HLA-DRA, HNRNPDL, HNRNPH3, IGFBP1, IL15, IL16, INF2, ING1, KCND3, KLC2, KRT5, LIMCH1, MOCS2, NEU2, NOTCH1,
NPEPL1, NR2E3, NR4A2, NR4A3, NRF1, PDE4DIP, PHKB, PLCE1, PODNL1, PRPF18, PTMA, PVR, REEP4, RFX1, RPA1, RREB1, SPIDR, SYK, TBC1D1, TIMM44, TMEM230, TNFAIP8, TRAM2, TRPM3, UBE2C,
UTP14A, ZNF443, ZNF512B

Down-regulated or lower (32):
ARPP19, ASAP3, BABAM2, C3, CALM1, CEACAM5, CENPC, CHIC2, CHN2, CNTNAP1, CREB1, DCP1A, DHRS2, DYNC2LI1, EGFR, EML3, FLOT1, GDPD5, GJB4, HSPH1, IGHM, LYRM1, MAPKAPK2, PHGDH, PTK2B,
RFC2, SCRN1, SKIC2, STK10, TERF2IP, TP53BP1, ZNF586
